# GSE179002_4_v_6_caprin1_mouse

Organism: Mus musculus (genes given as human orthologs)
Source: Harmonizome dataset RummaGEO Gene Perturbation Signatures
Set type: gene perturbation
Association: gene-gene perturbation associations by differential expression of genes across RNA-seq samples from NCBI GEO
Measurement: gene expression by RNA-seq

rna seq wt 2h rep embryonic stem cells (escs) alpha amanitin time escs vs rna seq caprin1 ko clone 0h rep 1 embryonic stem cells (escs) alpha amanitin time caprin escs (RummaGEO, )

Increased expression (458):
GHRL, FRRS1, CDC50A, TFPI, RAB6B, ZNF8, KLHDC1, HEATR5A, JAM2, IBTK, SLC7A1, B4GALT6, MTMR6, SLMAP, CAPN7, EFEMP2, DENND4C, MKX, AGA, NECTIN1, CANX, EPB41L3, SNX33, ZFYVE16, ADCY6,
TRIM65, LGALS8, SARS1, CBX6, TMX3, IFNGR1, DNAJB14, S100A16, ZNF354C, ALKBH8, TECPR2, EN2, S100PBP, IPO8, NSUN3, PMEPA1, FAM120A, AGPAT1, RPP25, CKAP2L, LPGAT1, GPX8, IRF9, FERRY3, TMSB10,
NARS1, SLC13A5, ANGPTL4, ZNFX1, B4GALT7, S100A10, ABCC1, YAE1, APP, MITD1, TIMP2, ARFGEF2, ATXN3, TNPO1, ZZEF1, SLC6A8, PRPF39, HM13, ALAS1, DAZL, SLC38A12, HIBADH, PKP4, DENND10, CRYAB,
PCK2, TDRD7, TRIM2, TBC1D8B, PLA1A, PARPBP, RAB5B, GCSH, ESYT2, FAR1, ZNF324, ZNF638, BMI1, NUS1, TBCK, DNAJA3, ALG5, RIPK1, MMP13, XPOT, TNFRSF21, MGAT2, MAPK9, GSN, ASCC3,
MICAL2, C18orf54, HGF, CUL4B, RNF17, STK31, ADH7, EMC1, USP40, GNE, ABCB7, AAK1, CNEP1R1, METTL4, TMEM33, ATG2B, TM9SF3, VMA21, DNMT3L, NFE2L1, IL13RA1, VNN1, LNPK, ZUP1, ARPC2,
MTUS2, HERC4, CMPK1, MIGA1, BST2, IDH3A, LIPG, SLC39A13, IER3, SEC63, LRIG1, OTUD4, ZC3HAV1, MPZL2, NCEH1, SREK1IP1, ABCC5, EHMT1, TSLIG2, DCAF5, ADAM10, TMEM45A, COL27A1, LGALS3BP, DPH6,
SSX2IP, MMGT1, WASHC4, ZNF221, ZSCAN20, PIP4K2A, PKD2, EMILIN1, FBXO17, FICD, KBTBD8, ATP11A, COL6A2, UBR1, GEN1, MINDY2, BAG2, NRDC, CSGALNACT1, XPO1, MLLT10, MEOX1, C1GALT1, EPG5, UBXN2A,
MTRR, ARMC1, HARBI1, TRPM6, MCFD2, RARG, RABEP1, USP18, UGCG, CHAC1, PLEKHA1, STAT6, ZNF397, C18orf32, PDC, TBX3, SLC3A2, SHISA5, LMBRD2, GABARAPL1, SELENOW, GNG10, CWC22, RGS19, OXCT1,
UBE2Q2, SLC7A6, FAM20A, BCL3, CDR2L, COMT, ATF5, CD38, ERLIN1, SACM1L, DNAJB11, PYCR2, PDIK1L, GARS1, CCDC93, TNFRSF1B, YPEL2, GSDMD, DPY19L4, TAOK3, WDCP, TMEM106B, PSAP, ADAT1, LACTB2,
KMT5A, MTFMT, TRAF3IP2, UBQLN1, IFI27L2, IKBIP, HPS6, BRWD3, CYP20A1, SGPL1, MDM4, MPP1, TIFA, THBD, HSD17B12, PDP2, GNPNAT1, PXK, GSR, ZNF260, ZNF473, GALNT1, NIBAN1, THTPA, LYST,
LGALSL, JKAMP, NRG1, ARHGEF5, ZNF322, IL10RB, ATE1, SLC30A7, PAPOLA, CSF2, NEK7, LIFR, B2M, DPT, SKIC3, OGDH, PARP9, RTP4, SLC41A1, WFS1, C19orf12, GHITM, SUMF1, RIGI, ITCH,
ARFIP1, SYNJ1, NR2C1, MARVELD1, PDS5A, ZBTB4, POMK, ZNF148, CPD, C2orf69, CGAS, SDHA, LRRC25, TOR3A, EIF2AK2, CCDC6, RCOR3, UXS1, JDP2, ANKRD22, ABRAXAS1, ARF4, MRAS, CEMIP, KCTD17,
ADTRP, MTFR1, FKBP14, NLN, XAF1, MAVS, SNX9, BCL11B, NCOA3, F2R, TAMALIN, PRKAR2A, TGFBR2, PPIC, ZMPSTE24, SLC9D1, INSR, HSPB6, STAT2, PNPT1, SKIDA1, CRIM1, ASXL2, FARSB, ZDHHC15,
RAB3A, APH1B, BICRAL, KMT2C, TASOR, SLC25A40, AP3S1, PPTC7, STAT1, TLE5, RGS4, RAI14, POR, ADO, CFAP47, CERS2, WDR89, CARNMT1, ACAP2, TWF1, STX12, MYO1D, ABCD3, DNAJC1, MOSMO,
LAP3, GNAI2, DTX3L, ZNF217, IFNLR1, IQCC, RAP1GAP2, CHST12, DUSP7, MAP3K5, SIGMAR1, FRK, MTF2, BCR, MBTPS2, USP14, JADE3, TOM1L2, ARL14EP, CREG1, SRI, GBF1, TNK2, OSBPL3, PRKCA,
KIF3B, DLAT, PGM1, BLTP3B, RASSF8, RAB18, ATP13A3, LRRC27, EXOC6, OSTM1, GLUD1, BMPER, IFNAR2, ATM, CARS1, HADHA, ICMT, PRR13, INSC, ZNF174, AUNIP, CLPTM1L, CYB5R1, TFAP4, NUP155,
ANKRD49, CNPY1, FAM3C, PARP14, TNFAIP2, ATP8B4, TMEM126A, CUL5, ADAR, FHIP2A, MTR, BPNT1, DEGS1, ZBTB7A, DPY19L1, WASHC5, KRCC1, ATAD2B, IGF2BP1, PTPRM, CHIC1, PIF1, MLH3, CD164, LRPPRC,
ANXA7, CCDC127, CAMLG, AP3M1, RNASEK, EEA1, EZH1, ITSN2, ANKRD12, TRIB3, ABCA5, TTC39B, ACTR2, EIF2S3, TTC13, ADAM19, TOR4A, ANKFY1, HEATR5B, SOCS3, OGFOD1, SPP1, ZNF583, ADAM15, BANP,
PLA2G15, MAP4, CXCL9, TARS1, FGF10, SAMD9L, USP45, RNASE4

Decreased expression (10):
ARC DUSP16 DUSP8 FOS FOSB IGF2 MAFF NAB2 NR4A1 OTUD1

Study: GSE179002
Link: https://rummageo.com/term-search?q=GSE179002
